Gene list: LGR6 knockdown 96h A375
Species: Homo sapiens
Database: Enrichr library L1000 Kinase and GPCR Perturbations
Set type: genes differentially expressed after knockdown, knockout, mutation or overexpression of the named gene
Resource: https://clue.io/

Up-regulated or higher (300):
MORC2 KIAA0087 CA5B PQBP1 MEGF8 KCNJ13 LOC100272228 FLJ13224 GRK3 KDM5A LRTM1 PDE5A RAD51AP1 CCL27 KIF11 SP100 MYH3 PGK2 LARP7 TREH CFAP69 RFX3 CERNA1 FRMPD4 LOC729799
NRDE2 POU1F1 PKD2L2 RFX1 CDK5R1 AFDN SYK C17orf75 RAD1 SNX29P2 SOX3 ZNF814 ATP1B4 KPNA5 NFATC4 CCDC144A GNAT2 FGF22 FOXE3 GPR161 PASK DCP1A CHODL ATP2B3 ZNF771
ZNF484 SCAI NSUN7 SLCO5A1 DTNA KLHL29 YIPF3 FLJ20712 FAM13C DCLRE1B MYO5A USP10 CNOT2 DOCK3 PCDH11X TNNI3K KIF3A HOXA3 EPB41L3 DCAF1 H4C13 OR2B6 OR3A1 DNAI1 EZH1
ETAA1 CDH8 ZNF623 THRA IL2RA CREB3L1 PPP1R37 MYL4 CARF RUNX1 EFCAB14 ASB1 HERC4 FBXL8 NECAB3 PRO2012 IFT54 MANEA LINC00837 GPR75 IL15 POLH CHRNB4 NUP54 ZNF671
NFKB2 BPNT1 GRIK1 REPS1 ABL2 ERBB4 MAGEB3 KIR2DS1 DMPK GRIN2A SLC5A12 NABP1 GRM7 H1-5 ZKSCAN8 DMC1 LINC00588 SLC25A24 KCNJ14 SMG7-AS1 LOC100127886 RAB40A IFT74 SCN8A LRRK1
CFAP46 TGFB2 KCNC1 RGS12 RARS2 CFLAR MYL5 G6PC2 ZP2 PDCD1LG2 ESR2 THAP9 CAMK1 IFT140 RAP1GAP SARDH EMX1 ZMYM6 FGD6 ERC1 RTCA HCG4B DKK2 DCAF13 CPSF4
TBL1Y GNRHR TTC39A TTYH1 OR7C2 AIRIM RAMP3 RPAP2 SCN7A PPFIA2 CARD9 HES2 RPS6KA2 KRTAP4-7 CEACAM4 RPL35A H3C11 SMNDC1 NF1 LAMB4 TNFSF15 C5AR2 CNTN5 ATPAF2 AANAT
HMBOX1 GPR3 PCDHGA3 PDE12 ETV2 TRMT44 C9ORF38 FOXN2 ADARB2 KNL1 NOX3 PTPN9 ATXN8OS KRT12 H2AC15 MOSPD1 DIAPH2-AS1 IQCK FZD10 ZNF480 EDC3 H3-4 NLGN4Y NR5A1 KCNN1
RPL7 SLC8A1 ETV3 PAOX CTAGE1 FUBP1 ANK2 OR7C1 C8G L3MBTL1 SLC9A7 MLNR HAUS6 RNF40 DLGAP4 SLC25A30 PPP4R4 RWDD3 ZNF112 FCAR GPR68 CEP68 ZNF235 ZNF669 ZFP2
FAM215A KIAA0408 GFM1 HCG9 TIGD6 ADAM29 OR10H2 KANK3 CEP104 RAD52 GABRR1 RBM26 SPAM1 FOXD3 LIAS GRIA3 MTCL2 CES3 IVD COL4A3 KLRA1P TRPC5 LINC01558 PARP6 ACTL7A
CFAP43 ELK4 RS1 SPIDR GNRH1 NECTIN3 H4C7 MYF5 ZNF440 GRIN1 KIF24 B3GALT1 ZNF174 SIK2 ZNF343 XPO4 MSH4 TCTN1 ABCC1 CNTNAP3B OSGEP ADAMTS20 USP34 RBPJL PATJ
ZBED8 LOC441204 ABCD2 PDE4A OGT DRD3 IL12B APC GLRA1 LZTR1 AGFG2 RXFP3 NAALAD2 DBT MIP ZNF287 DBF4B TAS2R14 NDUFAF7 LCMT2 NOL10 DLGAP1 ZBTB35 LCOR SPO11

Down-regulated or lower (300):
MAZ ANKZF1 CFAP70 DHX15 RPS10 SEMA4G ALG12 SMYD3 DUSP4 TBC1D12 SGK2 SSTR1 LPP HMGCL POU3F1 CHD1 TSC22D4 RHO CHRNA2 RNF208 CCDC9 BNIP1 SMAD9 ATP8B4 ARRB1
HLA-DRB6 ORMDL2 WIF1 RPL22 CYB5R1 SDHAF1 CLCN1 RND1 LOC79999 ABCG4 KMT5A FAM110D GLB1L KLHDC4 SUN2 PIK3C3 DHX40 CYP1A2 LMF1 FUZ MADD ACTR6 CHRD GEMIN7 LAG3
CST8 TNFRSF21 LMX1B CAPZB HLA-DPB1 SERPINA10 CENPA APOL6 ANTXR1 DHRS12 EMC3 RTCB TFDP1 ULBP1 MAP3K11 SLC15A1 APOBEC3F NHLH1 PDE4D COL4A1 ADRB3 WDTC1 RPS2 KRT37 TM9SF1
SPATA2 GCGR SLC39A9 SLC35B1 TRGV5 SLCO1B3 MLYCD TCTN2 CREG1 HADHA UTY ANAPC1 SLC52A2 MXD3 TNK1 STK11 POLR2K GPR107 GLI1 FZR1 HTR6 PAX2 LIPA ANGPT1 HIF1AN
CFH PIGC ZFY TBK1 KIR3DX1 GABARAPL2 DNM1 ZNF410 BMPR1A ABCB4 FBXO7 SKP1 ERP44 IBA57 CCDC28A PLCB2 TRMO EPCAM EMC1 XPA PHTF2 HEATR3 NUP188 CAMK2G FOLR2
ACO1 ZNF384 HDAC7 NIN ARL5A PFKFB4 SNX6 CDC50A VAPB RPL3 SFRP1 CNDP2 ARFGAP2 UGGT1 ARL4A SNAP25 ASB6 VPS52 DUSP3 CAT OR1D2 MAP2K6 FANCC SNX3 PAK1
MMRN1 HSPA14 ULBP2 TNFRSF12A ALG5 NUP98 CDC25A KIF1C SLC6A6 ATG4A HECTD4 BAG1 GRWD1 TK1 SFXN3 BMPR1B RPSA PDCD6IP CLBA1 MGAT2 LIMK1 RAB3IL1 CDC42EP2 MIIP PRR7
AKAP8L ATP2B4 CNPY2 PPP2R5B LRP10 SZRD1 UBOX5 STARD8 ASRGL1 CD5L SEPHS1 TOM1 CADM3 PRUNE1 IPPK ORC2 TRPC4AP TBC1D10B INO80B UBE3B SGPL1 TREX1 LOC100506571 CTTN SCT
ALDOAP2 CA14 OGFOD2 YIF1A SEM1 PLCD1 GABRR2 CSNK1G3 TMCO1 TMBIM4 TINF2 COG4 JMJD6 RPS15A APBA1 THADA PCYT2 RPL13A SFT2D2 CTSZ ZDHHC14 ATAD2B CCL22 TMEM222 RPL32
ATP5MG ATG13 HCG26 METRN SKIC8 DCTN5 MTTP PAPPA TRH PRAF2 DDX3Y KDSR SNRNP40 GFRA3 ARPC5L HOXC13 FAXDC2 EDA2R CREBBP ADAM8 ETF1 ARR3 BECN1 RHEB GAPVD1
TNXB MTPAP DGCR11 MCOLN1 TSC22D2 TRIM25 SCARB1 FOXRED2 NPLOC4 MAS1 ZNF783 CDC42 HEYL RINT1 AKAP7 KEL TRAPPC12 HNF1B RPS29 ITGA7 IKZF4 LDLRAP1 POU6F1 INTS5 TCN2
ESPN TMEM109 GLRX5 ACKR2 EPHB3 AAAS MAL DIAPH1 TUBA8 ETV4 CD5 BPNT2 USP12 RAB35 ILK NDEL1 ZBTB48 ALKBH1 APPL2 CNIH1 IL22 PYGL C6orf15 DLX6 COA7
